Organism: Homo sapiens
Source: Enrichr library LINCS L1000 Chem Pert
Set type: genes differentially expressed after treatment with a drug or compound
Resource: https://clue.io/

Up-regulated or higher (94):
ACBD3, ACTG1, ADD1, ADM, AGK, AKAP13, AKR1C1, ALPG, AP1S1, AQP1, ARHGAP12, ARID5B, ART1, ATP2C1, BIRC2, BTF3P11, CA3, CA4, CALCRL, CAPN1, CAPN10, CASC3, CBLL1, CCDC22, CCDC59,
CCL25, CD47, CDC20, CDK1, CEMP1, CHP2, CHRNA3, CLCNKB, CLEC4A, CT62, CTBP2, CTSS, CYP4A11, DAZAP2, DCTD, DENR, ELAVL1, EMC7, EPHA3, ETV2, FADS1, FANCL, FBXO9, FN1, FOXN3,
GABRB2, GATA1, GCLC, GJB3, GLO1, GLUL, GNAI2, GPER1, GTF2H3, GULP1, H2BC21, HCCS, HDAC6, HERC5, HNF4A, HSD17B6, IRS4, ITGB1BP2, KAT8, KDM4B, KIF5C, KRT10, LEPR, MISP, MPC2,
NOS3, NR3C1, NUDT7, PCLAF, PPARG, PRCP, PROS1, PSMB5, PTK2B, RAP1GAP, RBM6, SORBS3, STAT1, SYK, TAOK2, TCP10L, TRIM13, UTP25, ZWILCH

Down-regulated or lower (89):
- GML (glycosylphosphatidylinositol anchored molecule like)
- ELAVL4 (ELAV like RNA binding protein 4)
- ZNF83 (zinc finger protein 83)
- ARHGAP28 (Rho GTPase activating protein 28)
- CA5B (carbonic anhydrase 5B)
- LINC01565 (long independently transcribed non-coding RNA 1565)
- MYO1F (myosin IF)
- AKAP13 (A-kinase anchoring protein 13)
- GAPDH (glyceraldehyde-3-phosphate dehydrogenase)
- CCL18 (C-C motif chemokine ligand 18)
- ABCD1 (ATP binding cassette subfamily D member 1)
- RETREG2 (reticulophagy regulator family member 2)
- INPP1 (inositol polyphosphate-1-phosphatase)
- TNIP1 (TNFAIP3 interacting protein 1)
- ENPP1 (ectonucleotide pyrophosphatase/phosphodiesterase 1)
- HADHA (hydroxyacyl-CoA dehydrogenase trifunctional multienzyme complex subunit alpha)
- ATP8B2 (ATPase phospholipid transporting 8B2)
- CEP135 (centrosomal protein 135)
- IGHM (immunoglobulin heavy constant mu)
- IPO9 (importin 9)
- COPB2 (coat protein complex I subunit beta 2)
- BCAT1 (branched chain amino acid transaminase 1)
- DTNB (dystrobrevin beta)
- FIRRM (FIGNL1 interacting regulator of recombination and mitosis)
- ALOX15 (arachidonate 15-lipoxygenase)
- ATP5PO (ATP synthase peripheral stalk subunit OSCP)
- DUSP1 (dual specificity phosphatase 1)
- NRAS (NRAS proto-oncogene, GTPase)
- C14orf93 (chromosome 14 open reading frame 93)
- ATP6V0E1 (ATPase H+ transporting V0 subunit e1)
- IGFBP1 (insulin like growth factor binding protein 1)
- FASTK (Fas activated serine/threonine kinase)
- DNPH1 (2'-deoxynucleoside 5'-phosphate N-hydrolase 1)
- MELK (maternal embryonic leucine zipper kinase)
- GPRC5B (G protein-coupled receptor class C group 5 member B)
- CPD (carboxypeptidase D)
- CASKIN2 (CASK interacting protein 2)
- HLA-DRA (major histocompatibility complex, class II, DR alpha)
- SESN1 (sestrin 1)
- OGT (O-linked N-acetylglucosamine (GlcNAc) transferase)
- YRDC (yrdC N6-threonylcarbamoyltransferase domain containing)
- GCNT3 (glucosaminyl (N-acetyl) transferase 3, mucin type)
- AGGF1 (angiogenic factor with G-patch and FHA domains 1)
- APOE (apolipoprotein E)
- CENPN (centromere protein N)
- GABRE (gamma-aminobutyric acid type A receptor subunit epsilon)
- AURKA (aurora kinase A)
- GAS7 (growth arrest specific 7)
- LMF2 (lipase maturation factor 2)
- ABHD2 (abhydrolase domain containing 2, acylglycerol lipase)
- CILP (cartilage intermediate layer protein)
- HSP90AB1 (heat shock protein 90 alpha family class B member 1)
- ATF7IP (activating transcription factor 7 interacting protein)
- PGAP3 (post-GPI attachment to proteins phospholipase 3)
- CAPRIN1 (cell cycle associated protein 1)
- EVA1B (eva-1 homolog B)
- GLS (glutaminase)
- ALAD (aminolevulinate dehydratase)
- BZW1 (basic leucine zipper and W2 domains 1)
- HLA-DMA (major histocompatibility complex, class II, DM alpha)
- IDH2 (isocitrate dehydrogenase (NADP(+)) 2)
- EED (embryonic ectoderm development)
- CDC14B (cell division cycle 14B)
- DEPDC5 (DEP domain containing 5, GATOR1 subcomplex subunit)
- HROB (homologous recombination factor with OB-fold)
- HSPH1 (heat shock protein family H (Hsp110) member 1)
- BNIP3L (BCL2 interacting protein 3 like)
- COBLL1 (cordon-bleu WH2 repeat protein like 1)
- CCND3 (cyclin D3)
- JMJD7 (jumonji domain containing 7)
- HS3ST1 (heparan sulfate-glucosamine 3-sulfotransferase 1)
- ZNF586 (zinc finger protein 586)
- GPX7 (glutathione peroxidase 7)
- CCN2 (cellular communication network factor 2)
- CFLAR (CASP8 and FADD like apoptosis regulator)
- DPP6 (dipeptidyl peptidase like 6)
- BTD (biotinidase)
- DIO1 (iodothyronine deiodinase 1)
- CYLC1 (cylicin 1)
- CSGALNACT2 (chondroitin sulfate N-acetylgalactosaminyltransferase 2)
- PDIA6 (protein disulfide isomerase family A member 6)
- CD27 (CD27 molecule)
- RPN1 (ribophorin I)
- CCHCR1 (coiled-coil alpha-helical rod protein 1)
- H4C4 (H4 clustered histone 4)
- RASA1 (RAS p21 protein activator 1)
- IGFBP2 (insulin like growth factor binding protein 2)
- HCG4 (HLA complex group 4)
- ADCK2 (aarF domain containing kinase 2)

Set: CPC007 A549 6H-wortmannin-10.0
